CPC006 NCIH2073 6H-rho kinase inhibitor iii [rockout]-10.0
Homo sapiens, Enrichr library LINCS L1000 Chem Pert

Set type: genes differentially expressed after treatment with a drug or compound
Resource: https://clue.io/

Up-regulated or higher (90):
TRIM13, BUB1, HBB, ETF1, ATP6V0E1, EHD2, SLC14A2, ARID5B, CHRNG, EPS8L1, DNAJC6, DPH2, CENPE, AK5, SORBS3, CENPS, SHTN1, HAUS5, RRN3, BBX, HIRA, AHNAK, ADAM17, CCDC59, ABHD2,
CHD3, BEND5, C11orf71, BMAL1, NT5DC2, APOBEC3B, PTGDR, HEATR1, SLC5A6, APBA1, GABBR1, AMDHD2, ATF7IP, LST1, NPAS2, DNASE2, ITGB4, EPS15, TRPM3, CYP51A1, AURKA, BPESC1, ERG, ME2, BTBD2,
C1QB, HNRNPH2, ETV5, ARFIP1, BCL6, ATF4, C1orf35, NOL3, ADH5, DENR, LAP3, NPAS1, CYP1A2, ADRA2B, ATP6V1E1, APOBEC3A, MTERF3, ARHGAP33, SMYD3, ACOT11, LGI1, ATP9A, PNLIPRP2, IER3IP1, EDNRA,
DTNA, GRWD1, ALDOB, ACO2, ATP2B1, PRCP, RASGRF1, BABAM2, HOXA11, SCYL3, MOG, BAIAP3, TIPARP, STUM, ADRA2A

Down-regulated or lower (118):
- EFCAB11 (EF-hand calcium binding domain 11)
- ACYP2 (acylphosphatase 2)
- WNT6 (Wnt family member 6)
- CEP68 (centrosomal protein 68)
- ATAD2 (ATPase family AAA domain containing 2)
- XBP1 (X-box binding protein 1)
- ZNF839 (zinc finger protein 839)
- ERLIN1 (ER lipid raft associated 1)
- ANK1 (ankyrin 1)
- OR7A5 (olfactory receptor family 7 subfamily A member 5)
- CARMIL1 (capping protein regulator and myosin 1 linker 1)
- SMC1A (structural maintenance of chromosomes 1A)
- ABCA4 (ATP binding cassette subfamily A member 4)
- KIF22 (kinesin family member 22)
- MYBL2 (MYB proto-oncogene like 2)
- ZSCAN16 (zinc finger and SCAN domain containing 16)
- SH3BP5 (SH3 domain binding protein 5)
- POLR1HASP (POLR1H antisense, pseudogene)
- PTK2B (protein tyrosine kinase 2 beta)
- COX7A2 (cytochrome c oxidase subunit 7A2)
- ZRSR2 (zinc finger CCCH-type, RNA binding motif and serine/arginine rich 2)
- CDHR1 (cadherin related family member 1)
- SULT1E1 (sulfotransferase family 1E member 1)
- IL27RA (interleukin 27 receptor subunit alpha)
- NUP62 (nucleoporin 62)
- ARHGAP33 (Rho GTPase activating protein 33)
- MAPRE3 (microtubule associated protein RP/EB family member 3)
- CRYGB (crystallin gamma B)
- GPR65 (G protein-coupled receptor 65)
- NPC1 (NPC intracellular cholesterol transporter 1)
- APOBEC3G (apolipoprotein B mRNA editing enzyme catalytic subunit 3G)
- DDX28 (DEAD-box helicase 28)
- PRPF18 (pre-mRNA processing factor 18)
- TMEM97 (transmembrane protein 97)
- LHCGR (luteinizing hormone/choriogonadotropin receptor)
- ZZZ3 (zinc finger ZZ-type containing 3)
- KCND3 (potassium voltage-gated channel subfamily D member 3)
- CDC40 (cell division cycle 40)
- CTNS (cystinosin, lysosomal cystine transporter)
- TAX1BP3 (Tax1 binding protein 3)
- XPNPEP2 (X-prolyl aminopeptidase 2)
- AIF1 (allograft inflammatory factor 1)
- ZZEF1 (zinc finger ZZ-type and EF-hand domain containing 1)
- ZNRF4 (zinc and ring finger 4)
- MAP4K5 (mitogen-activated protein kinase kinase kinase kinase 5)
- NPEPL1 (aminopeptidase like 1)
- ALDH7A1 (aldehyde dehydrogenase 7 family member A1)
- KAT2B (lysine acetyltransferase 2B)
- ALDOB (aldolase, fructose-bisphosphate B)
- AMACR (alpha-methylacyl-CoA racemase)
- AKR1B1 (aldo-keto reductase family 1 member B)
- KCNJ12 (potassium inwardly rectifying channel subfamily J member 12)
- PGGT1B (protein geranylgeranyltransferase type I subunit beta)
- ZP2 (zona pellucida glycoprotein 2)
- EIF1AX (eukaryotic translation initiation factor 1A X-linked)
- OGFRL1 (opioid growth factor receptor like 1)
- PPARG (peroxisome proliferator activated receptor gamma)
- ARHGAP35 (Rho GTPase activating protein 35)
- DMP1 (dentin matrix acidic phosphoprotein 1)
- FAM149A (family with sequence similarity 149 member A)
- PSMB5 (proteasome 20S subunit beta 5)
- LHX1 (LIM homeobox 1)
- B4GALT4 (beta-1,4-galactosyltransferase 4)
- CD7 (CD7 molecule)
- ZNF84 (zinc finger protein 84)
- RFPL2 (ret finger protein like 2)
- WNT7A (Wnt family member 7A)
- IPO9 (importin 9)
- RREB1 (ras responsive element binding protein 1)
- EPAS1 (endothelial PAS domain protein 1)
- RAC2 (Rac family small GTPase 2)
- KRIT1 (KRIT1 ankyrin repeat containing)
- ARMH3 (armadillo like helical domain containing 3)
- ARHGEF4 (Rho guanine nucleotide exchange factor 4)
- ZPBP (zona pellucida binding protein)
- RPA1 (replication protein A1)
- MFNG (MFNG O-fucosylpeptide 3-beta-N-acetylglucosaminyltransferase)
- ZNF93 (zinc finger protein 93)
- PPP1R14B (protein phosphatase 1 regulatory inhibitor subunit 14B)
- ZNF821 (zinc finger protein 821)
- PRLH (prolactin releasing hormone)
- DUSP4 (dual specificity phosphatase 4)
- KRT4 (keratin 4)
- NOTCH1 (notch receptor 1)
- PYY (peptide YY)
- BMP7 (bone morphogenetic protein 7)
- SOX11 (SRY-box transcription factor 11)
- DBH (dopamine beta-hydroxylase)
- TDRD3 (tudor domain containing 3)
- BHLHE40 (basic helix-loop-helix family member e40)
- NMT1 (N-myristoyltransferase 1)
- CEP97 (centrosomal protein 97)
- GYS1 (glycogen synthase 1)
- PPWD1 (peptidylprolyl isomerase domain and WD repeat containing 1)
- HDC (histidine decarboxylase)
- CCL5 (C-C motif chemokine ligand 5)
- ZSCAN12 (zinc finger and SCAN domain containing 12)
- ZYX (zyxin)
- ANXA11 (annexin A11)
- EN1 (engrailed homeobox 1)
- ULK2 (unc-51 like autophagy activating kinase 2)
- EHMT1 (euchromatic histone lysine methyltransferase 1)
- ZNHIT1 (zinc finger HIT-type containing 1)
- PCBD1 (pterin-4 alpha-carbinolamine dehydratase 1)
- ENSA (endosulfine alpha)
- API5 (apoptosis inhibitor 5)
- TM4SF1 (transmembrane 4 L six family member 1)
- ITCH (itchy E3 ubiquitin protein ligase)
- LRP3 (LDL receptor related protein 3)
- COX7B (cytochrome c oxidase subunit 7B)
- CALY (calcyon neuron specific vesicular protein)
- CLDN7 (claudin 7)
- ATP6V0A2 (ATPase H+ transporting V0 subunit a2)
- MAP2K4 (mitogen-activated protein kinase kinase 4)
- GJB3 (gap junction protein beta 3)
- FDFT1 (farnesyl-diphosphate farnesyltransferase 1)
- MARS1 (methionyl-tRNA synthetase 1)
- GJA5 (gap junction protein alpha 5)
